Set: CPC013 ASC 24H-s1154-10.0
Species: Homo sapiens
Database: Enrichr library LINCS L1000 Chem Pert
Set type: genes differentially expressed after treatment with a drug or compound
Resource: https://clue.io/

Up-regulated or higher (40):
- ACOX1 (acyl-CoA oxidase 1)
- ADA (adenosine deaminase)
- AK2 (adenylate kinase 2)
- ALDH9A1 (aldehyde dehydrogenase 9 family member A1)
- ALDOA (aldolase, fructose-bisphosphate A)
- ATP1B1 (ATPase Na+/K+ transporting subunit beta 1)
- ATP6V1C1 (ATPase H+ transporting V1 subunit C1)
- ATXN2L (ataxin 2 like)
- BIRC5 (baculoviral IAP repeat containing 5)
- CD40 (CD40 molecule)
- CLEC1B (C-type lectin domain family 1 member B)
- CLN5 (CLN5 lysosomal BMP synthase)
- COPS7B (COP9 signalosome subunit 7B)
- COPS8 (COP9 signalosome subunit 8)
- CYP1A2 (cytochrome P450 family 1 subfamily A member 2)
- DDB2 (damage specific DNA binding protein 2)
- GJD2 (gap junction protein delta 2)
- HUS1 (HUS1 checkpoint clamp component)
- INF2 (inverted formin 2)
- ING1 (inhibitor of growth family member 1)
- IQCH (IQ motif containing H)
- ITGB2 (integrin subunit beta 2)
- ITGB5 (integrin subunit beta 5)
- ITIH4 (inter-alpha-trypsin inhibitor heavy chain 4)
- LLPH (LLP homolog, long-term synaptic facilitation factor)
- MEAK7 (MTOR associated protein MEAK7)
- MIS18A (MIS18 kinetochore protein A)
- MPP3 (MAGUK p55 scaffold protein 3)
- MSX1 (msh homeobox 1)
- NAV2 (neuron navigator 2)
- NCKAP1 (NCK associated protein 1)
- NPBWR2 (neuropeptides B and W receptor 2)
- NRSN2 (neurensin 2)
- NRTN (neurturin)
- OGFRL1 (opioid growth factor receptor like 1)
- PRDM2 (PR/SET domain 2)
- SULT1E1 (sulfotransferase family 1E member 1)
- SYTL2 (synaptotagmin like 2)
- TM9SF1 (transmembrane 9 superfamily member 1)
- ZWILCH (zwilch kinetochore protein)

Down-regulated or lower (36):
BAD, MTNAP1, CPNE6, EHMT1, ZNF839, ZNF783, MYL9, ZZEF1, ZP2, C11orf71, ZNHIT1, CIB2, CCL5, ZYX, ZNF93, TIMM17B, ZSCAN12, SLC38A6, ZNRF4, ADCY2, ATP5PD, ZSCAN16, URI1, REX1BD, POLR1HASP,
COLGALT2, ZNF84, ZNHIT2, LINC00588, ZNHIT6, RFX1, SH3BP5, ZPBP, RXYLT1, ZRSR2, ZNF79
